# Genes Up-Regulated In Mouse Microglia During Accelerated Aging PMID26001565

Organism: Mus musculus
Source: Enrichr library HDSigDB Mouse 2021
Set type: gene signatures collected for Huntington's disease research
Resource: https://www.hdinhd.org/

Genes (331):
Dpp7, Pabpc1, Lrpap1, Eef1a1, Igbp1, Ccdc86, Arpc1b, Ifitm2, Rps9, Pdyn, Parp14, Tcim, Rps26, Fcer1g, Igf1, Sh3pxd2b, Pfdn5, Ccng1, Nudt9, Slc2a1, Ctsz, Apoe, Ccl3, Usp18, Rps2,
Plk1, Atp1a1, Irf9, Pold1, Bcl2, Rpl12, Itgax, Cxcr4, Cd274, Iqgap1, Soat1, Lmnb1, Rell1, Serf2, Trim59, Cyb5r1, Nab1, Dynlt3, Liph, Rps14, Rpl7a, Capg, Stat1, Ifi30, Sgo1,
Tubb6, Apoc1, H2ac20, Rps12, Rps11, Fxyd5, Ifih1, Zfas1, Gnptab, Rpl28, Gltp, Epsti1, Fth1, Rpl37rt, Cd48, Ccl4, Hif1a, Tnfsf8, Cd52, Rplp1rt, Rps4x, Rcn1, Epb41l3, Cox6c, Osm,
Hcst, Rrm1, Aplp2, Prc1, P2rx4, Eif3i, Prdx5, Bbc3, Cfb, Slamf8, Adgre1, Il1b, Cd74, Mmd, Galns, Acot10, Fcgr2b, Rrm2, Slc2a6, Tspan32, C3ar1, Pole3, Rpl29, Hspe1-rs1, Cks1b,
Ccdc18, Arl11, Cox6a2, Mmp12, Rps24, Myo1f, Kif22, Pbp2, Gbp2b, Icam1, Ifit2, St14, Rpl17, Clec7a, Aldh2, Pkib, Rps3, Egr1, H2bc15, Zbp1, Uap1l1, Casp4, Mx2, Rpl9, Rpl30,
Rpl38, Lag3, Atp6v1b2, Rpl31, Eef1g, Tnfsf13b, Manba, Cd83, Ccl2, Tacc3, Cp, F2r, Vcam1, Cox5b, Cox5a, Chst1, Fgl2, Mcm6, Nme1, Plekha1, Scpep1, Rtp4, Tep1, Npm1, Rps13,
Slfn5, Sh3bgrl3, Rps6, Colgalt1, Pld3, Selenow, Rpl3, Rps21, Npc2, Rpl39, Ly9, Lsm4, Ifi44, Eef1b2, Myo9b, Snrpd2, C1qb, Dhx58, Oas2, Cd69, Cxcl9, Naalad2, Ch25h, Cdkn1a, Rpl35rt,
Egr2, Ssr4, Glrx, Ube2l6, Mcm5, Nudt19, Lamp1, Cd68, Rps15, Maff, Cybb, Rap2b, Rtraf, Rpn2, Slc44a1, Tesk1, Cd36, Comp, Sh3bgrl, Trim25, Rassf4, Oas3, Ctss, Rai14, Pnpla7,
Hmgn2, Uhrf1, B2m, Cox4i1, Cst7, Sp100, Use1, Stat2, Eif2ak2, Rpl27a, Sec14l2, Mvp, Gaa, Slamf9, Anxa3, Pygl, Adam9, Apobec1, Ppa1, Psat1, Cxcl13, Rps25, Adgrg5, Gpr65, Plau,
Rpl36a, Timeless, Cstb, Ptpre, Ctsd, Rab11fip5, Coro1c, Srxn1, Csf1, Ccl5, Cep55, Il1r1, Rsad2, Tpi1, Cotl1, C3, Rps5, Tbc1d8, Id2, Pcna, Thyn1, Eif3k, Rab7b, Bola2, Rpl18,
Rassf3, Gdpd3, Rps19, Dab2, Cxcl16, Tmem160, Stmn1, Gapdhrt2, Mansc1, Eif3f, Stxbp2, Cd9, Rpl27, Clic4, Rps27l, Olr1, Eef1d, Naca, C2, Tmpo, Cxcl10, Selenoh, Rpl36al, Anxa5, Ndufa1,
Cenpa, Daam1, Irf1, Rpl13a, Marcksl1, Glb1, Atf3, Man2b1, Cd34, Igsf6, Abhd11, Tpd52, Rnase6, Pdgfa, Psme1, Ung, Tlr1, Cd44, Ctsb, Rps10, Rps8, Grn, Arhgap24, Nap1l1, Rack1,
Lgals1, Psmb9, Gusb, Tlr2, Npnt, Ctsh, Vat1, Eif3h, Clspn, Gpnmb, C4b, Ctse, Mif, Ogfr, Rpl34, Ifit3, Matn1, Ier3, Sdc3, Axl, Cd84, Lgals3, Cox6a1, Spp1, Rpl24,
Lgals3bp, Cd63, Atad2, Cd300lf, Tmem154, Chst2

Study: PMID:26001565
